Erbb3 knockout mouse GSE32129 sample 2056
Mus musculus, Enrichr library Gene Perturbations from GEO

Study: GSE32129
Set type: genes differentially expressed after knockdown, knockout, mutation or overexpression of the named gene
Resource: http://www.ncbi.nlm.nih.gov/geo/

Up-regulated or higher (176):
1700049E17Rik1 1700091H14Rik 4930449I24Rik 4930486L24Rik 4930555G01Rik 5031410I06Rik Abca1 Acot2 Ahnak Ahnak2 Ar Arap2 Arhgef38 Atf3 Atf6 B230354O11Rik BC049692 Bcl6 Bpifc Bst1 Btbd35f5 Btg4 C9orf72 Ccdc68 Cd63
Chd2 Cldn4 Coro6 Coro7 Cpm Cpox Crebl2 Crebrf Csprs Cyb5r1 D830030K20Rik Ddit3 Dlg1 Dmrta1 Dsg3 Dusp1 Dusp10 Dync1h1 Epg5 Ern1 Fam110c Foxc1 G530012D18Rik Gadd45a Gdpd1
Ghitm Gm10340 Gm10375 Gm10670 Gm10701 Gm10825 Gm14819 Gm16405 Gm2237 Gm2897 Gm3002 Gm3373 Gm3500 Gm3636 Gm3892 Gm4553 Gm4567 Gm5458 Gm5797 Gm5859 Gm5891 Gm7609 Gm8050 Gm8159 GMCL1L
Golga4 Got1 Gpc6 Gpr137b H1f2 Heg1 Hipk2 Hmga2 Hmox1 Hspa9 Ighg3 Ighv1-72 Itga2 Jag1 Klra4 Kmt2d Krtap5-5 Ktn1 Leprotl1 Lhfpl2 Lilrb4a Lilrb4b Malat1 Maoa Megf10
Mgat4b Mid1ip1 Mir103-2 Mir680-1 Mir680-2 Mtm1 Mup2 Myof Nbeal1 Ndrg1 Niban1 Nox4 Nucb2 Nupr1 Or13a26 Or1p1 Or2y11 Or2y7 Oxr1 Paqr3 Potefam3a Ppargc1a Ppp1r15a Pramel48 Prnp
Rassf6 Reep6 Sema3c Serpinb9c Shroom2 Slc22a23 Slc24a3 Slc5a8 Slc6a9 Slc7a11 Smok3a Snord115 Snord116 Speer4d Speer8-ps1 Spin2j Spmip3 Sqor Ssxb6 Ssxb9 Stbd1 Steap3 Strbp Tacstd2 Taf15
Tbce Tenm4 Tgfbr3 Thbs1 Tnfrsf23 Trib3 Trp53inp1 Upb1 Vegfa Vgll3 Vmn1r-ps79 Vmn1r142 Vmn1r143 Vmn1r149 Vmn1r151 Vmn1r155 Vmn1r157 Vmn1r158 Vmn1r191 Vmn1r246 Vmn1r93 Vmn2r42 Wars1 Zfand2a Zfp998
Zrsr2-ps1

Down-regulated or lower (423):
1500002F19Rik, 2310057J18Rik, 2610034B04Rik, Aass, Abcg2, Acss1, Adamts15, Adgrg3, Afap1l1, Aldh1a3, Aldoc, Alkal2, Angpt1, Anln, Anxa8, Apod, Apol9b, Aqp5, Arhgap11a, Arhgap8, Asf1b, Aspm, Atad2, Atp6v1b1, Atp6v1c2,
AU021092, Aurka, Aurkb, AW112010, BC005685, BC023105, Bche, Birc5, Bkgd, Bmyc, Brca1, Bricd5, Brip1, Btn1a1, Bub1, Bub1b, Ca2, Ca6, Casp12, Casp7, Cbr2, Ccl9, Ccna2, Ccnb1, Ccnb2,
Ccne2, Ccnf, Cd1d1, Cdc23, Cdc25c, Cdc45, Cdc6, Cdca2, Cdca3, Cdca5, Cdca8, Cdk1, Cdr2, Ceacam10, Cenpa, Cenpe, Cenpf, Cenph, Cenpi, Cenpk, Cenpn, Cenpp, Cep55, Chek1, Chek2,
Chsy1, Cip2a, Ckap2l, Clca2, Cmc2, Cmpk2, Cnmd, Col9a1, Comp, Crip2, Csn1s1, Csn1s2a, Csn1s2b, Csn2, Csn3, Cstdc2, Cxcr4, Cyb5a, Cyp51, D17H6S56E-5, Ddx60, Depdc1a, Dhcr24, Dhfr, Dhx58,
Diaph3, Dlgap5, Dll1, Dna2, Dtl, Dtx3l, Dusp6, E2f8, Ect2, Edil3, Egln3, Lbp, Eif2ak2, Elf5, Elmo1, Enpp3, Esco2, Etv1, Etv5, Exo1, Eya2, Fah, Fam111a, Fam20a, Fancb,
Fbxo5, Fgfrl1, Fignl1, Fkbp14, Flvcr2, Folr1, Foxi1, Fxyd5, Gabrp, Gas2l3, Gbp11, Gbp2, Gbp3, Gbp4, Gbp7, Gbp8, Gen1, Gins1, Glycam1, Gm12250, Gm5424, Gm5617, Gpd1, Gpm6b, Gpsm2,
Gstk1, Gstm7, Gzmd, H1f1, H1f5, H2-Q5, H2-T22, H2ac15, H2ac21, H2ac23, H2ac4, H2bc14, H2bc23, H2bc7, H3c10, H3c11, H3c14, H3c2, H3c3, H3c6, H4c11, H4c18, H4c3, H4c4, H4c6,
Hcn1, Hells, Herc6, Hey1, Hhipl2, Hmgn5, Hmmr, Idh1, Idi1, Ifi27, Ifi44, Ifi47, Ifit1, Ifit2, Ifit3, Ifit3b, Ifitm3, Igfals, Igfbp5, Iigp1b, Iigp1c, Il1rl2, Insig1, Iqgap2, Iqgap3,
Irf1, Irf7, Irf9, Irgm1, Irgm2, Itgb3, Itprid1, Kank4, Kcnk5, Kcnn4, Kif11, Kif14, Kif15, Kif18a, Kif20b, Kif22, Kif23, Kif2c, Kit, Kitl, Klk10, Knl1, Knstrn, Kntc1, Lalba,
Large2, Ldhb, Ldhd, Lgals3bp, Lgals9, Lgi4, Lipa, Lix1l, Lncenc1, Loxl3, Lrrc26, Lsm3, Ly6a, Lypd8l, Mab21l4, Mad2l1, Mastl, Matn2, Mcm2, Mcm3, Mcm4, Mcm5, Mcm6, Mela, Melk,
Mfge8, Mfsd2a, Mgll, Mis18a, Mis18bp1, Mki67, Mms22l, Mpeg1, Msrb1, Muc15, Mx1, Mx2, Mydgf, Ncapd2, Ncapg, Ncapg2, Ncaph, Neil3, Nek2, Neto2, Noxo1, Npnt, Cnp, Nr4a1, Nrarp,
Nrg2, Nrp1, Nt5dc2, Nuf2, Nusap1, Oas1a, Oasl2, Obp2a, Ociad2, Ogfrl1, Mia, Oxtr, P3h2, Papln, Parp12, Pbk, Pclaf, Pcx, Pde2a, Pde7b, Pde9a, Pdlim1, Pdzrn3, Pglyrp1, Pgp,
Pik3r3, Pimreg, Plek2, Plekhs1, Plk1, Pmvk, Pola1, Pole, Pole2, Rbp7, Ppic, Pradc1, Prc1, Prdx4, Prim1, Prim2, Pros1, Prr11, Prr5, Psat1, Psmb8, Pxmp4, Racgap1, Ramp3, Rb1,
Rbp1, Rflnb, Rgs2, Rhoj, Rhox4e, Rhpn2, Rny3, Rrm1, Rrm2, Rsad2, Rtp4, Cd36, Scgb2b27, Sectm1a, Sema3b, Sfrp1, Sgo1, Sgo2a, Shcbp1, Shmt1, Ska3, Slc25a10, Slc28a3, Slc29a1, Slc2a6,
Slc34a2, Slc43a2, Slc46a1, Slc5a9, Slc6a14, Slc7a7, Slfn8, Smc2, Snora52, Snord1b, Snord33, Snord35a, Snord49b, Acat2, Spag5, Spc25, Spink8, Spsb4, Srebf1, St6galnac4, Stac2, Stard4, Stat1, Stil, Sult1a1,
Suv39h1, Sympk, Tacc3, Tap1, Tcf19, Tcp10a, Tex52, Tgfb3, Tgtp1, Them5, Tk1, Tm7sf2, Tmem229b, Tmem54, Tmem97, Tnc, Tnfaip2, Tnfaip8, Tnfrsf21, Tnfsf10, Top2a, Lcp1, Tpx2, Trib2, Trim14,
Trim30a, Trip13, Trmt13, Trpm3, Tspan1, Tspan13, Tspan15, Ttk, Tuba1a, Tubb2a, Ube2c, Ube2l6, Ugt8a, Uhrf1, Usp18, Vasn, Vdr, Wdhd1, Wfdc18, Xaf1, Rad51, Zbp1, Zwilch
